LJP005 HT29 24H-mitoxantrone-0.12
Homo sapiens, Enrichr library LINCS L1000 Chem Pert

Set type: genes differentially expressed after treatment with a drug or compound
Resource: https://clue.io/

Up-regulated or higher (40):
- ADAM10 (ADAM metallopeptidase domain 10)
- ARHGAP29 (Rho GTPase activating protein 29)
- CCN1 (cellular communication network factor 1)
- CCND3 (cyclin D3)
- CD9 (CD9 molecule)
- CDKN1A (cyclin dependent kinase inhibitor 1A)
- CFB (complement factor B)
- COL3A1 (collagen type III alpha 1 chain)
- COL4A1 (collagen type IV alpha 1 chain)
- COL4A2 (collagen type IV alpha 2 chain)
- COL5A2 (collagen type V alpha 2 chain)
- EMP1 (epithelial membrane protein 1)
- EPHB2 (EPH receptor B2)
- GDF15 (growth differentiation factor 15)
- HERC6 (HECT and RLD domain containing E3 ubiquitin protein ligase family member 6)
- HLA-DQA1 (major histocompatibility complex, class II, DQ alpha 1)
- HLA-DQB1 (major histocompatibility complex, class II, DQ beta 1)
- IFI44 (interferon induced protein 44)
- IFI44L (interferon induced protein 44 like)
- IFIT1 (interferon induced protein with tetratricopeptide repeats 1)
- ISG15 (ISG15 ubiquitin like modifier)
- ITM2C (integral membrane protein 2C)
- MELK (maternal embryonic leucine zipper kinase)
- MT1E (metallothionein 1E)
- MT1F (metallothionein 1F)
- MT1M (metallothionein 1M)
- MX1 (MX dynamin like GTPase 1)
- NEBL (nebulette)
- OAS1 (2'-5'-oligoadenylate synthetase 1)
- OAS2 (2'-5'-oligoadenylate synthetase 2)
- OLFML2A (olfactomedin like 2A)
- PALLD (palladin, cytoskeletal associated protein)
- QPCT (glutaminyl-peptide cyclotransferase)
- RETREG1 (reticulophagy regulator 1)
- RUBCNL (rubicon like autophagy enhancer)
- SPON2 (spondin 2)
- SSBP2 (single stranded DNA binding protein 2)
- SYBU (syntabulin)
- VEGFA (vascular endothelial growth factor A)
- XIST (X inactive specific transcript)

Down-regulated or lower (57):
- ACTG2 (actin gamma 2, smooth muscle)
- ANGPT1 (angiopoietin 1)
- AURKA (aurora kinase A)
- AUTS2 (activator of transcription and developmental regulator AUTS2)
- BCL2A1 (BCL2 related protein A1)
- CCND2 (cyclin D2)
- CD36 (CD36 molecule (CD36 blood group))
- CEACAM8 (CEA cell adhesion molecule 8)
- CENPE (centromere protein E)
- CFD (complement factor D)
- CRISP3 (cysteine rich secretory protein 3)
- DDX3Y (DEAD-box helicase 3 Y-linked)
- DMD (dystrophin)
- EDNRB (endothelin receptor type B)
- FABP4 (fatty acid binding protein 4)
- GPX3 (glutathione peroxidase 3)
- H2AC6 (H2A clustered histone 6)
- H2AC8 (H2A clustered histone 8)
- H2BC12 (H2B clustered histone 12)
- H2BC12L (H2B clustered histone 12 like)
- H2BC5 (H2B clustered histone 5)
- H2BC7 (H2B clustered histone 7)
- H2BC8 (H2B clustered histone 8)
- HEY1 (hes related family bHLH transcription factor with YRPW motif 1)
- HMMR (hyaluronan mediated motility receptor)
- ID1 (inhibitor of DNA binding 1)
- IGF1R (insulin like growth factor 1 receptor)
- IL1R2 (interleukin 1 receptor type 2)
- IVNS1ABP (influenza virus NS1A binding protein)
- KIF14 (kinesin family member 14)
- KIF20A (kinesin family member 20A)
- KRT14 (keratin 14)
- LCN2 (lipocalin 2)
- LGALS4 (galectin 4)
- LTF (lactotransferrin)
- MARCKS (myristoylated alanine rich protein kinase C substrate)
- MEIS2 (Meis homeobox 2)
- MS4A3 (membrane spanning 4-domains A3)
- MYH11 (myosin heavy chain 11)
- PLK1 (polo like kinase 1)
- POGLUT2 (protein O-glucosyltransferase 2)
- PSRC1 (proline and serine rich coiled-coil 1)
- PTGS2 (prostaglandin-endoperoxide synthase 2)
- RBPMS (RNA binding protein, mRNA processing factor)
- RPS4Y1 (ribosomal protein S4 Y-linked 1)
- S100A12 (S100 calcium binding protein A12)
- S100P (S100 calcium binding protein P)
- SCRG1 (stimulator of chondrogenesis 1)
- SLC27A2 (solute carrier family 27 member 2)
- SLPI (secretory leukocyte peptidase inhibitor)
- SNX11 (sorting nexin 11)
- SORBS1 (sorbin and SH3 domain containing 1)
- SOX9 (SRY-box transcription factor 9)
- SRI (sorcin)
- STK17B (serine/threonine kinase 17b)
- TCN1 (transcobalamin 1)
- TOB1 (transducer of ERBB2, 1)
